Gene set: CPC006 PL21 6H-BRD-K26664453-10.0
Species: Homo sapiens
Database: Enrichr library LINCS L1000 Chem Pert
Set type: genes differentially expressed after treatment with a drug or compound
Resource: https://clue.io/

Up-regulated or higher (101):
AAK1, ABCC5, ABHD2, ABHD6, ACAD8, ADRA1A, AGRN, AKAP13, ALG8, AMPH, ANKRA2, ANKRD12, AQP7, ARHGAP19, ARHGAP22, ARHGEF17, ARHGEF18, ASRGL1, ATXN10, BIRC3, BMAL1, BRD3OS, C1QA, CASKIN2, CCL25,
CD81, CDC42EP4, CDH3, CHP2, CLN3, COCH, COL4A3, COMMD8, CREB1, CYP2W1, DCLK1, DDX4, DICER1, DKFZP434A062, DLGAP2, DMPK, DNTTIP2, DPF2, EDEM1, EIF4B, EP300, ERAP1, ESR1, FASTKD5, FBXO9,
FOXM1, GCLC, GJD2, GMFB, H2BC8, HACL2, HMGA2, HMOX1, HNRNPL, HUNK, HUS1, ICAM2, ID4, IFRD1, IFT74, IL16, IL22RA1, INHBE, INPP4A, INPP5B, ITGA10, ITGB5, ITGB6, KAT8, KERA,
KLF9, LHX1, LRPAP1, LSM14A, MAPKAPK2, MARS1, MSX1, NCK1, NR4A3, NRXN2, NTRK2, PLEKHH3, PMAIP1, PPP2R5D, PTPRJ, RECK, REEP4, RELB, SEC22B, SLC27A3, STX1A, SYNRG, TJP1, WASHC3, XK,
ZNF395

Down-regulated or lower (52):
CD3G, SLC25A46, TPM1, SUZ12, UGDH, FGA, NCOA3, HEATR1, ARPC4, COBLL1, ZNF862, CYP2A6, CALM1, DNAJC9, AKR1B1, CHMP6, ARHGEF6, PTK2, CCND3, CMA1, ADCK2, BOP1, ATRX, ZSCAN18, ARL6IP4,
CAPG, DPYD, ERN1, ZNF91, NMT1, CENPC, APBB2, KIF20A, CDK2, ADCY2, CDK16, CRYZL1, DOCK9, MSH6, EML3, DLGAP1, GABRR2, PTPRC, HLA-B, C2, TRAPPC13, ZSCAN2, CNPY2, GABRP, APOC4,
CD4, ATN1
